Set: CPC017 A375 6H-pd 407824-10.0
Species: Homo sapiens
Database: Enrichr library LINCS L1000 Chem Pert
Set type: genes differentially expressed after treatment with a drug or compound
Resource: https://clue.io/

Up-regulated or higher (54):
ADH5, AFF1, APOE, C11orf71, C2CD5, C5, CA14, CBLL1, CCDC59, CCL25, CHMP4A, CMAHP, CYP1A2, CYP2W1, DCAF11, DECR2, DHCR7, DOCK6, EPS8L2, FRMPD1, GNAI3, HNRNPR, HOMER2, HUS1, IL13RA1,
INF2, ING1, IRS1, KAT8, KDM4B, KRT31, NCAPD2, NPM1, OGT, PLCE1, PLSCR2, PPP1R7, PRDM16, RNASEH2A, RRAGA, SLC29A1, SLC38A6, SQOR, TAF1D, TCF3, TRIM13, UBQLN2, ZNF839, ZNF93, ZNHIT1,
ZP2, ZPBP, ZRSR2, ZSCAN12

Down-regulated or lower (35):
COL10A1, BICD2, ACSBG1, DPT, EGFR, CASKIN2, APPBP2, PRKAR1A, ADAMTS2, ADCY2, RFX5, CCNL2, COMT, AHNAK, LINC00574, TSPAN4, SNHG20, EHD1, ATN1, CCDC40, ALPK3, AQP1, AICDA, CPNE6, ATXN7L1,
PRR5, APOC1, PPIG, ZNF586, CCDC33, AOX1, MELK, EED, CRB1, BDH2
